# CAT9 experiment 225

Organism: Homo sapiens
Source: LncRNA2Target, expression changes after lncRNA knockdown or overexpression

Genes that go up (26):
- OR2T11 (olfactory receptor family 2 subfamily T member 11)
- LINC00691 (long independently transcribed non-coding RNA 691)
- TMEM239 (transmembrane protein 239)
- MACROD2-IT1 (MACROD2 intronic transcript 1)
- SETP2 (SET pseudogene 2)
- MIR4300HG (MIR4300 host gene)
- SPINK1 (serine peptidase inhibitor Kazal type 1)
- EEF1B2P7 (eukaryotic translation elongation factor 1 beta 2 pseudogene 7)
- ACTBP7 (ACTB pseudogene 7)
- YTHDF2P1 (YTH domain family member 2 pseudogene 1)
- HNRNPCL1 (heterogeneous nuclear ribonucleoprotein C like 1)
- LINC01505 (long independently transcribed non-coding RNA 1505)
- PLCXD3 (phosphatidylinositol specific phospholipase C X domain containing 3)
- LINC01720 (long independently transcribed non-coding RNA 1720)
- PCSK2 (proprotein convertase subtilisin/kexin type 2)
- RPS27AP19 (RPS27A pseudogene 19)
- RN7SL178P (RNA, 7SL, cytoplasmic 178, pseudogene)
- LINC01360 (long independently transcribed non-coding RNA 1360)
- RHOJ (ras homolog family member J)
- LINC01606 (long independently transcribed non-coding RNA 1606)
- RN7SL493P (RNA, 7SL, cytoplasmic 493, pseudogene)
- RN7SL375P (RNA, 7SL, cytoplasmic 375, pseudogene)
- LMO3 (LIM domain only 3)
- RN7SL342P (RNA, 7SL, cytoplasmic 342, pseudogene)
- TAFA3 (TAFA chemokine like family member 3)
- RPS3AP24 (RPS3A pseudogene 24)

Genes that go down (25):
ACOXL-AS1, ACTL7B, ADGRL3, CLEC18C, COL4A2-AS2, FOLR3, LHX5, LINC01664, LRTM2, MIR938, MIR941-4, MRPL57P3, MTND6P21, NAV2-AS3, PCDHGB5, PIP5K1B, POTEE, PTGER3, RN7SL530P, RNU6-920P, RPS3AP34, RSPH10B, SPDYE20P, TRBV12-4, ZNF385D
